Organism: Rattus norvegicus
Source: Enrichr library TG GATES 2020
Set type: genes differentially expressed in rat or human cells and tissues after a compound
Resource: https://toxico.nibiohn.go.jp/english/

Genes (91):
- Id2 (inhibitor of DNA binding 2)
- Kctd13 (potassium channel tetramerization domain containing 13)
- Rnf125 (ring finger protein 125)
- Traf3ip2 (Traf3 interacting protein 2)
- Gramd4 (GRAM domain containing 4)
- Ccnt2 (cyclin T2)
- Hycc2 (hyccin PI4KA lipid kinase complex subunit 2)
- Adra2b (adrenoceptor alpha 2B)
- Axin2 (axin 2)
- Slfn3 (schlafen 3)
- Slc26a8 (solute carrier family 26 member 8)
- Bhlhe40 (basic helix-loop-helix family, member e40)
- Jmjd1c (jumonji domain containing 1C)
- Psmg3 (proteasome assembly chaperone 3)
- LOC100912041 (uncharacterized LOC100912041)
- Fnbp4 (formin binding protein 4)
- Fasn (fatty acid synthase)
- Lmo7 (LIM domain 7)
- Nat14 (N-acetyltransferase 14)
- R3hdm2 (R3H domain containing 2)
- Mlxipl (MLX interacting protein-like)
- Gas5 (growth arrest specific 5)
- LOC102555400
- Zfp266 (zinc finger protein 266)
- Depdc1 (DEP domain containing 1)
- RT1-Ba (RT1 class II, locus Ba)
- LOC100912031 (uncharacterized LOC100912031)
- Hip1 (huntingtin interacting protein 1)
- Srrm2 (serine/arginine repetitive matrix 2)
- Stk4 (serine/threonine kinase 4)
- Rnf144a (ring finger protein 144A)
- H6pd (hexose-6-phosphate dehydrogenase (glucose 1-dehydrogenase))
- Chmp1b (charged multivesicular body protein 1B)
- St6galnac3 (ST6 N-acetylgalactosaminide alpha-2,6-sialyltransferase 3)
- Proser2 (proline and serine rich 2)
- Ube3d (ubiquitin protein ligase E3D)
- Cdkl3 (cyclin-dependent kinase-like 3)
- Synpo (synaptopodin)
- Myo6 (myosin VI)
- Ccdc167 (coiled-coil domain containing 167)
- Wsb1 (WD repeat and SOCS box-containing 1)
- Bdh2 (3-hydroxybutyrate dehydrogenase 2)
- Pabpn1 (poly(A) binding protein, nuclear 1)
- Vnn1 (vanin 1)
- Ermard (ER membrane-associated RNA degradation)
- Ezr (ezrin)
- Popdc2 (popeye domain cAMP effector 2)
- Zfp420 (zinc finger protein 420)
- Akap8l (A-kinase anchoring protein 8 like)
- Il1a (interleukin 1 alpha)
- Sltm (SAFB-like, transcription modulator)
- Kmt2e (lysine methyltransferase 2E)
- Zfp207 (zinc finger protein 207)
- Tceal1 (transcription elongation factor A like 1)
- Srsf5 (serine and arginine rich splicing factor 5)
- Rbm39 (RNA binding motif protein 39)
- Per2 (period circadian regulator 2)
- Nfil3 (nuclear factor, interleukin 3 regulated)
- Tcf7l2 (transcription factor 7 like 2)
- Epha2 (Eph receptor A2)
- Il18 (interleukin 18)
- Ifgga2l1 (interferon-gamma-inducible GTPase 2 like 1)
- Lepr (leptin receptor)
- Slc25a25 (solute carrier family 25 member 25)
- Gpm6a (glycoprotein m6a)
- Arrdc3 (arrestin domain containing 3)
- Pcp4l1 (Purkinje cell protein 4-like 1)
- Dgkd (diacylglycerol kinase, delta)
- Cdkn1a (cyclin-dependent kinase inhibitor 1A)
- Rbm5 (RNA binding motif protein 5)
- Als2cl (ALS2 C-terminal like)
- Irs3 (insulin receptor substrate 3)
- Pklr (pyruvate kinase L/R)
- Klhl18 (kelch-like family member 18)
- Pde4b (phosphodiesterase 4B)
- Hexd (hexosaminidase D)
- Atxn7l1 (ataxin 7-like 1)
- Fcmr (Fc mu receptor)
- Sgk1 (serum/glucocorticoid regulated kinase 1)
- Dhx9 (DExH-box helicase 9)
- Hnrnpu (heterogeneous nuclear ribonucleoprotein U)
- Huwe1 (HECT, UBA and WWE domain containing E3 ubiquitin protein ligase 1)
- Taf1d (TATA-box binding protein associated factor, RNA polymerase I subunit D)
- Esr1 (estrogen receptor 1)
- Ltc4s (leukotriene C4 synthase)
- Timeless (timeless circadian regulator)
- Ccnl2 (cyclin L2)
- Nrip1 (nuclear receptor interacting protein 1)
- Plek (pleckstrin)
- Ugt2b1 (UDP glucuronosyltransferase 2 family, polypeptide B1)
- GM20498

Set: 24hr papaverine
